Organism: Homo sapiens
Source: Enrichr library L1000 Kinase and GPCR Perturbations
Set type: genes differentially expressed after knockdown, knockout, mutation or overexpression of the named gene
Resource: https://clue.io/

Up-regulated or higher (300):
ABCA11P, ABHD8, ADAMTS8, ADAMTSL2, AFG2B, AMELX, ANAPC13, ANKMY1, ANKRD26, AOC4P, AP3B2, ARL4D, ARSD, ASIC3, ASPHD1, ATF7, BAIAP2, BAZ2B, BCORL1, BTC, BTN2A3P, C8orf44, CADM3, CADM4, CAT,
CC2D1A, CCDC144A, CCL23, CDC42EP2, CDH20, CDR2L, CDX2, CEP295, CEP68, CHRNA10, CHRNB4, CLDN11, CMKLR1, CNOT4, CNTN2, CNTN6, CORIN, CPED1, CRYBA1, CYP2B6, CYP2C19, DCAKD, DDX49, DELEC1, DHX34,
DIAPH3, DNTTIP2, DPYSL4, EEF1G, EIF5A2, ELF1, ENOX2, EPB41L4A-DT, ERBB3, ERC2-IT1, ETV3, EXOC7, F11, FAM106A, FAM110D, FAM186A, FAM20B, FASTKD4, FAT1, FETUB, FEZF2, FLJ11292, FLJ42627, FLRT1, FOXD3,
FRMD1, FUT2, GAB1, GABRG3, GARNL3, GDF5, GFOD2, GFRA3, GGA2, GNL3LP1, GPATCH4, GPATCH8, GRIA4, GUCY1A2, GYPB, HERC4, HNRNPA3P1, HS3ST3B1, HS6ST1, HSPA12A, IFNA5, IFNA7, IFNA8, IGSF9B, IL36R,
INSL6, ISG20L2, ITSN1, IVD, KANK1, KAT6A, KCND3, KCNK15, KCNQ3, KCNV1, KEAP1, KIAA0408, KIF26B, KLHL35, KPLCE, KRT37, KRT81, KRT85, L3MBTL1, LATS1, LCAT, LCMT2, LIMK2, LIMS3, LINC00260,
LINC00474, LINC00588, LINC01558, LINC03124, LOC100130354, LOC100505960, LOC57399, LOC646934, LOXL2, LPA, LRAT, MAP3K11, MAST2, MAU2, MBTD1, METTL2B, MGAT3, MINDY2, MPPED1, MSH3, MTHFSD, MVB12B, MYCNOS, NDUFAF7, NECAB3,
NGFR, NIPAL3, NOS1AP, NR1I2, NRXN3, NTRK3, NUDT9, OR1A2, OR2J2, OR7A10, OR7A17, OTOF, PARVA, PAWR, PCYT1B, PDE6B, PDLIM5, PEX5L, PFN1, PHLDB1, PI4KB, PLXNB3, PML, PMS2P2, POFUT1,
POU2F3, PPME1, PRAMEF10, PRDX2, PRKAA2, PRKAG2, PRKAR1B, PRMT7, PRX, PSKH1, PSORS1C1, PTENP1, PTH, PTPN21, PVT1, PYGO1, QARS, QTMAN, RANBP10, RAPGEF2, RARB, RASAL2, RBM41, RBMXL2, REL,
REPS1, RFPL1, RFXAP, RGSL1, RHEB, ROR2, RPA4, RPL32, RPL41, RPL6, RPL7A, RPS12, RPS18, RPS24, RPS27A, RRAGB, RUFY3, S100G, SBSPON, SCIN, SCN11A, SCRN3, SEMA3B, SEZ6L, SGK2,
SH2B1, SLC15A1, SLC22A17, SLC25A21, SLC35A1, SLC4A5, SLC6A2, SLC6A7, SLCO2B1, SOCS3, SOX18, SPATA6L, SPTLC3, SRPX2, SRRT, ST20, ST7L, STAT5B, STK38, STMN3, SULT4A1, SUPT6H, SUPT7L, SYCE1L, SYN2,
SYT12, TACR1, TAL1, TBR1, TBX1, TBX6, TDRD1, TEAD3, TEDAR, THPO, THRB, THTPA, TMC7, TMPRSS5, TNFAIP1, TRAPPC12, TREX2, TRHR, TRIM3, TTLL5, TTPAL, TUBAL3, TUBGCP4, URGCP, USP22,
WNT2B, WRNIP1, YEATS2, YIF1B, ZBTB7A, ZBTB7C, ZCWPW1, ZEB1, ZFHX2, ZKSCAN5, ZNF154, ZNF157, ZNF224, ZNF343, ZNF362, ZNF41, ZNF444, ZNF460, ZNF471, ZNF484, ZNF550, ZNF710, ZNF74, ZNF749, ZNF780B

Down-regulated or lower (300):
ABCD2, ACO2, ACRV1, ACTN2, ADAM20, ADAM7, ADRB3, AGAP2, AGFG2, AGRP, AIRE, APBA1, ARL1, ATAD5, ATP1B4, BAZ2A, BNIP1, BRCA2, BUB1, CAMK4, CAPN10, CAPN11, CCDC87, CCIN, CCKAR,
CCNB2, CCT8L2, CDADC1, CDC14A, CDC20, CDC25C, CEACAM4, CEBPB, CEP72, CFAP410, CFAP46, CFAP70, CHMP2B, CHRNE, CLDN9, CLN3, CLSPN, CLTA, CNGB1, CNGB3, CNOT9, COL19A1, COQ7, CRACDL, CRHR2,
CRISP1, CRYGA, CRYGC, CSN2, CYLC1, DCAF1, DCAF15, DCTN2, DHX29, DLGAP1, DLGAP2, DNAJC16, DNAJC8, DOCK5, DPYSL2, DRD2, DSCC1, E2F1, EDDM3A, EDDM3B, EXOC6B, EXOSC7, FAF2, FASLG, FBP2,
FBXO22, FBXO40, FBXW10B, FCAR, FGF17, FGF6, FLT3LG, FOXC2, FOXJ2, FSTL4, FUT9, GABRB2, GDF15, GDF9, GIGYF2, GIPR, GJA9, GJB4, GLE1, GMEB1, GPR19, GPR31, GPX5, GRM1, GTSE1,
H2AP, H2BC11, H3-4, H4C6, HECW1, HEXA-AS1, HHLA1, HIC1, HJURP, HMGXB4, HMMR, HOXB8, HPCAL4, HROB, HTR1D, HTR4, HTR5A, INKA2, INO80D, KCNA2, KCNC4, KDM4D, KIAA0509, KIF24, KIR2DL1,
KIR3DX1, KLK15, KMT2A, KRT3, KRT36, KRT84, KSR1, KYAT1, LBX1, LCOR, LINS1, LMAN2, LOC100131532, LOC100131825, LOC440792, LY9, LYZL6, MADCAM1, MAGEB4, MAGOHB, MAP4K2, MAPK11, MAPK4, MAPK9, MATN1,
MBL1P, MC2R, MC3R, MCF2, MCM3, MELK, MELTF, MINAR1, MKRN7P, MOS, MPL, MSH4, MTHFR, MTMR14, MTNR1B, MYF6, MYH13, MYH15, MYL10, MYOZ1, NAGLU, NCAPH, NCAPH2, NCKIPSD, NCLN,
NCR1, NECTIN1, NEMP1, NEU3, NOCT, NOS1, NPFFR1, NR2F6, NT5M, NTSR2, NUP188, NUP93, OCM2, OR10H2, OR11A1, OR3A2, OR5I1, OR7C1, OSBPL7, OSGIN2, OTULINL, P2RX6, PARL, PASK, PCBD1,
PCDHA5, PCDHGA11, PCDHGB5, PDX1, PHF20L1, PHF7, PHTF2, PIGO, PIK3R5, PIWIL2, PKMYT1, PMF1, POU3F1, POU3F4, PPIA, PPP1R3A, PRAMEF11, PRDM16, PRKACG, PSG4, PSMD1, PSPN, PYCR1, QRICH1, RAD51B,
RBMY2FP, RGS7, RGS9, RLBP1, RNGTT, RPL30, RPLP0, RPLP1, RPN1, RPS10, RPS15A, RPS27, RPSA, RUNX2, SAG, SARDH, SCLY, SCN2B, SEMA7A, SENP6, SGCG, SIGLEC7, SIRT6, SLC12A4, SLC19A4P,
SLC49A3, SLC66A3, SLC7A5, SLCO5A1, SMAD9, SMARCD1, SMPD2, SPAG7, SSTR1, TADA3, TBX10, TCOF1, TCP10L3, TFAP4, TFIP11, THAP3, TIMELESS, TLL2, TLR6, TMA7, TMCO1, TMEM186, TNKS, TPSD1, TRAIP,
TRMO, TSKS, TTC21B, TUB, TULP2, TWF2, VIPR2, VPS28, WBP11, WDR70, YJU2, ZBTB39, ZBTB6, ZC3H11A, ZIC4, ZNF174, ZNF236, ZNF280B, ZNF335, ZNF384, ZNF467, ZNF671, ZNF764, ZNF770, ZNF821

Gene list: MAP3K7 knockdown 96h A549
